Organism: Rattus norvegicus
Source: Enrichr library DrugMatrix
Set type: genes differentially expressed in rat or human cells and tissues after a compound
Resource: https://ntp.niehs.nih.gov/drugmatrix/

Up-regulated or higher (254):
Abcb6, Abcc6, Acad8, Acads, Acox3, Acsl3, Adh1c, Adi1, Aifm1, Akap4, Akr7a3, Ankrd46, Anpep, Apoe, Arg1, As3mt, Asgr1, Atp1b1, Atp5f1a, Atp5mf, Atp5pb, Atp6ap2, Bkgd, Bri3, Bsg,
Btf3, C17h6orf62-ps1, C1qa, C3, C4bpb, C5h1orf210, C9, C9h2orf69, Calm2, Canx, Cd14, Cd302, Cdk1, Cdv3l1, Ces1c, Chpt1, Cib2, Clta, Cltrn, Cmpk1, Col4a1, Comt, Cpeb4, Cxcl1, Cxxc5,
Cycs, Cyp2a2, Cyp2c22, Cyp2c6, Dcxr, Ddc, Dmap1, Dnajc3, Dpp4, Dpys, Dusp11, Echs1, Eif5, Emc10, Enpp1, Enpp3, Ephx1, Ephx2, Erlin1, Erp29, Fabp1, Fetub, Fgb, Fgf9, Fh,
Fth1, Fxyd2, Gadd45a, Gchfr, Gclc, Gda, Gfer, Gldc, Glod5, Gpx3, Gsta2, Gstm1, Gstt3, Haao, Hebp1, Hmgb1, Hmgn3, Hmox1, Hnrnpm, Hp, Hrg, Hsd17b10, Hsd17b6, Hspa5, Hspb8,
Il1rap, Jun, Khk, Krcc1, Lactb2, Lage3, Laptm4b, Lcp1, Ldhal1, Lipc, Lrrc42, Ltap1, Ltbp4, Lurap1l, Mal2, Man1a1, Manba, Maob, Mbl1, Mdh2, Mgmt, Mgst1, Mif, Mlycd, Mpc1,
Mpst, Mrpl30, Mrps12, Mrps5, Mrps7, Mtss1, Mtx2, Myh9, Ndufb10, Ndufb7, Ndufs2, Ndufv2, Nedd8, Net1, Nherf1, Nipsnap1, Nipsnap3a, Nme2, Nomo1, Notch2, Nr1h3, Nt5e, Nupr1, Os9, Osgin1,
P4hb, Pcca, Pdia3, Pdia4, Pdia5, Pemt, Pfdn5, Pgk1, Pgls, Phlda3, Plcg1, Plg, Plk2, Plpp2, Plrg1, Pon1, Popdc2, Prdx4, Prph, Psmb4, Psmd2, Psme1, Ptcd3, Pts, Rab11a,
Rab17, Rack1, Ran, Rbbp7, Rbis, Rbp1, Reep6, Rexo2, Rida, Rnf139, Rpl10, Rpl10a, Rpl32, Rpl35a, Rpl39, Rpl6, Rps15, Rps17, Rps19, Rps20, Rps3a, Rps5, Rps6, Rps7-ps20, Rps8,
Rpsa, Scp2, Sdhd, Selenbp1, Selenof, Selenop, Selenow, Septin9, Serpina10, Serpina11, Serpina3c, Serpina3m, Serpina3n, Slc22a18, Slc27a2, Slc35b4, Slc39a8, Slc40a1, Slco2b1, Snw1, Sod1, Sod2, Sparc, Srd5a1, Srsf11,
Stat3, Stmn1, Suclg1, Sult1a1, SULT1C1, Sult2a1, Tagln2, Tarbp2, Tent2, Tff3, Tmem150a, Tmem205, Tnfsf12, Tprg1l, Tram1, Tsc22d1, Tspan12, Tubb4b, Ugt2b15, Ung, Uqcrc2, Uqcrh, Urod, Use1, Vps29,
Xylb, Ybx3, Zfand6, Zfp36l1

Down-regulated or lower (346):
Azgp1, Clns1a, Apoa5, Nr3c1, Rdh16, Acaa1b, Serp1, Mfsd2a, Acss2, Tmem176a, Adamts1, Atp5mc3, Grhpr, Nudt16l1, Rpl23, Masp2, Cp, Oas1k, Oaf, Mrpl41, Vdac3, Adora3, Ak3, Tmbim6, Gckr,
Gamt, Serf2, Dnase1l3, Tmem135, Tpt1, Slpi, Gnmt, Wfdc2, Mrpl15, Psmg1, Ibsp, Sar1b, Atp5f1c, Anapc11, Itih4, Cd8b, Cyp7a1, Slc38a4, Usp18, Nptxr, Cisd1, Anp32a, Serping1, Pkdcc, Eif2s1,
Tst, Fmo3, Acly, Cox7b, Shfl, Prodh2, Zfp354a, Apcs, Zfp36, Ca3, Ebp, Rpl29, Aif1, Tsku, Pttg1ip, Dhrs1, RGD1565157, Cul3, Pacc1, Eif3h, Cpn1, Ppp1r18, Wdr83os, Pnp, Fads1,
LOC120101643, Cdc42, Serpind1, Naxe, Stbd1, Ube2b, Slc10a1, Tmem126a, Gucy1b2, Csde1, Mvk, Hmga2, Slc37a4, Cyp2c11, Cmbl, Acox1, Smpd1, Fbp1, Gk, Gnpnat1, Ccs, Akt1, Grpel1, Ppa1, Copb2,
Cyb5a, Slc25a25, Manf, Glul, Pck1, Lcat, Pmpca, Plpp3, Psmd6, Pklr, Psmc1, Uox, Itih3, Arl1, Acadm, Psma5, Apoa1, Rpl12, Psmb9, Hacl1, Cdo1, Dhtkd1, Hibadh, Sts, Cdc5l,
Creg1, Gnb1, Spcs3, Ei24, Sqor, Orm1, Acaa2, Cth, Gle1, Amfr, G3bp2, Stac3, Capn15, Rnase4, LOC679725, Clic2, Cyp1a2, Nrep, Rbm8a, Urah, Mrfap1, Mrpl43, Cxcl12, Insyn1, Secisbp2l,
Rcl1, Cd74, Fahd2a, Smad5, Bet1, Hsd3b7, Mat1a, Kynu, Acadl, Cyp51, Ndufb8, Vtn, Nr1h4, Sert1, Prdx1, Acsl4, Psmd3, Eci3, Kmt2b, Srrm2, Cpb2, Mrpl53, Wbp2, Lrp1, Retsat,
Mvd, Iah1, Ldha, G6pc1, Ugp2, Rcbtb2, Herpud1, Ahcy, Vmp1, Nme1, Pbld1, C1qc, Gabarap, Tmem97, Gc, Grn, Pex13, Rarres2, Chst10, Perp, Cyp3a18, Cfi, Pon2, Tmem256, Glyatl2,
Asic3, Alad, Npc2, Tbca, Pxmp4, Eif3g, Eef2, Sptbn1, Ntmt1, Hadhb, Rraga, Puf60, Lamtor1, Kcna2, Nr0b2, Pdcd6ip, Tat, Decr1, Papss2, Pfkfb1, Gch1, Gjb1, Bckdhb, Alb, Msmo1,
Tacr1, Gne, Tmed7, Mapk6, Mgat3, Fmo1, Ehhadh, Aldh3a2, Klf15, Tuba1b, Taldo1, Abcb11, Srsf5, Cpt1a, Hprt1, Pccb, Akr1d1, Clk4, Slc38a3, Gspt1, Sec22b, Shmt2, Gls2, Hpn, Irf7,
G0s2, Kctd6, Cyp3a23-3a1, Pmvk, Mpnd, Psmd13, Dmgdh, Ftcd, Sc5d, Hspe1, Rnf10, Uso1, Ninj1, Ugdh, Plaa, Hao2, Acsl1, Hmgcs1, C18h18orf32, Vdac2, Bzw1, Mrps30, Txn1, Ang, Psma1,
Tmem14c, Tob2, Rnf130, C5h1orf50, Mogs, Phb2, Acox2, Cyp2e1, Nit2, Clu, Crem, Akr1c14, LOC120102456, Cops4, Lrp6, Inmt, Nfe2l2, Commd5, Mtarc2, Psph, Klkb1, Abhd2, Fabp7, Cops9, Tcp1,
Insig2, LOC302085, UGT1A6, Ndufa5, Lgals8, Cfap20, Fdft1, Dnajb9, Sdhb, Psma4, Egfr, Plekhb1, Sephs2, Ubl4a, Abi1, Asgr2, Depp1, Cpq, Hmgcr, Ndufb11, Psmb3, Map2k5, Fbxo9, Cdc50a, Acadvl,
Psmd4, Nit1, Isca2, Aox1, Copz1, Uck1, Amacr, Gbe1, Mrps23, Upb1, Dynll1, Mtarc1, Hspa8, Sult1e1, Bcas2, Pah, Fahd1, Enpp2, Slc66a2, Fbxw5, Nlgn2

Gene set: Hexachlorophene-8 mg/kg in Corn Oil-Rat-Liver-1d
